GTPBP2
Homo sapiens, Harmonizome dataset LINCS L1000 CMAP CRISPR Knockout Consensus Signatures

GTP binding protein 2. GTP-binding proteins, or G proteins, constitute a superfamily capable of binding GTP or GDP. G proteins are activated by binding GTP and are inactivated by hydrolyzing GTP to GDP. This general mechanism enables G proteins to perform a wide range of biologic activities.[supplied by OMIM, Jan 2003] (NCBI Entrez Gene Database, 54676)

Link: https://ncbi.nlm.nih.gov/gene/54676
Set type: gene perturbation
Association: gene-gene associations by differential expression of gene A following perturbation of gene B
Measurement: gene expression by L1000 assay

Increased expression (250):
MT1E, MT1X, MT1G, AKAP12, ASS1, HMGCS1, MT1H, MT1F, MT1HL1, ABAT, MT2A, SIRT3, LTF, PLK2, HSPB1, IL32, GAS7, MAFB, MXRA7, CRABP1, GOLM1, CXCL8, INSR, ACSL3, IFITM1,
TMT1A, CDKN1A, XIC, AZGP1, GNA11, SOBP, AKAP9, MT1M, RTN2, FIS1, RHOB, HSPA1A, FBXO11, EFNA1, LAMB1, BIK, BIRC3, NFIB, SFRP1, PEG10, SYNE3, RELB, TUBB2B, BMP2, ZBTB18,
LGALS3BP, ISG15, NCAM1, MXRA5, COCH, ELOVL2, VTCN1, PON2, CSRP2, PROM1, BTG2, CCL20, FKBP11, CARMIL1, PTGER4, PDZD2, GPR137B, IFI30, ANXA3, POU2AF1, ARPC1B, CADM1, UCP2, IFITM2, PENK,
KLF2, COQ8A, SYBU, EHHADH, HERPUD1, RFC5, MTUS1, WBP1L, SQSTM1, CSGALNACT1, ALB, PLIN2, ASPN, MXD4, MXI1, CXCL2, ELMO1, CP, WDR45, RRBP1, KLF7, KLHL24, CHST15, CX3CL1, ST6GAL1,
CXCL13, IL6, GOLGB1, CPE, SOX11, PADI2, HTATIP2, TAC1, CERS4, RYR1, WIPI1, CFB, IFI27, ADGRA3, CRK, GPM6B, CACNA1A, RRAGD, TPST2, WARS1, UCHL1, NAMPT, CYTH1, ALDH1A3, STK10,
CLTC, SMCO4, PAQR3, PACSIN2, PGGHG, ARMCX2, HSPA6, ANKRD10, TSPAN7, MYBPC1, AHCYL2, ACTN1, KCNJ16, USP47, KRT14, EPHX1, KLHL41, OGA, ZBTB10, SDC4, CYBA, VAMP5, MAT2A, CCNG2, PILRB,
ARHGAP44, IQGAP2, ISLR, KLK5, IGSF3, CRYAB, POSTN, EIF5A, PCDH17, AACS, DHRS2, CD93, SLC18A1, DNAJC2, TPD52, MX1, SACS, MKNK2, ALOX15B, CD70, PDLIM4, APOBEC3B, CRYBG3, AGTPBP1, NANS,
INHBB, GLA, WDR19, DDIT4, ADD3, ZNHIT1, TSPO, TNFAIP3, SCAND1, PDGFRL, SOX4, MGP, ZKSCAN1, MAMLD1, CREB3L2, MAB21L1, SLC12A2, IFI6, COL6A2, TNNT1, ARMCX3, GPRC5B, OLFML2B, SC5D, PBXIP1,
SYT11, KRT23, NUDT4, DTNA, NMB, CNOT4, MEOX2, DBN1, DCX, PARP12, F3, CYP1B1, TKTL1, KRT18, TMEM41B, NID2, SLC6A14, RORA, SLC39A14, CLDN5, SOD2, SCGB2A2, HOMER1, RABAC1, ITGAV,
PDCD4, CELF2, PNMA2, IL17RB, ABHD11, HBP1, SOHLH2, POR, AMDHD2, HSPH1, SERHL2, PTGS2, SLC26A3, CLIP2, MAGEA4, PDE4A, PLTP, SLC26A2, FGFR1, IRF7, SLC2A6, RNF128, DHCR24, REEP5, ZNF423

Decreased expression (250):
MAP7 HOPX COPS7A AQP3 CHAC1 SSBP2 GJA1 CSTA MAP3K5 TCF21 MEIS1 SRC ADAM28 TMEM14B WFDC1 C7 TLR4 S100A9 HS2ST1 KRT13 SLC39A8 HOXB2 RAB25 MYH11 HBD
TMEM47 PITX1 HNMT HOXB6 SERPINB5 WASHC4 HBB ITGAE PBX1 ESR1 PDGFRA PLN NEBL COXFA4 COL4A6 PLPP3 CRISP3 SH3BGRL CALML3 HS3ST1 IDO1 ESRP1 TSPAN8 DPYD GASK1B
CD1E RRS1 ANGPT1 S100A8 EHF ADH5 ACTG2 ITM2A AKR1C3 COL4A5 SERPINE2 KRT6A NUSAP1 NELL1 SRGN IMPA2 BTF3P11 SLC44A4 FRZB NPR3 RPA3 PERP TOX3 CD52 CEACAM5
CDC42EP3 VLDLR DLEU1 PPP1R3C FCER1A LTBP1 TACSTD2 RNASE6 KANK1 NDNF SPRR3 HSD11B1 LYZ TPM4 SPINK5 THBS1 CCNA2 PEA15 CALD1 TACC1 SAMHD1 ANXA10 SLC3A1 FOXA2 ACP3
COMMD3 SPINK2 GBA3 EMX2 HPGD CD36 PSCA NTS ACSL5 FGFR3 CD1D TXNDC9 TPI1 AMIGO2 PPP3CA SPRR1B CARTPT DSG3 ITGB3BP ITGA8 PAMR1 MYRF UBE2E1 SELENOT LPAR1
LGALS13 TFEC CDC42 GUCY2C PODXL PEG3 CDCA3 PRDX4 ITGA2B ATP5F1C GPM6A RSL24D1 TMPRSS4 HDDC2 NR2F1 CNN1 SNCA PDZK1 HOXB7 GRIA2 EIF3I CLEC2B KCNE4 SLC47A1 WT1
SH2D4A MYCN PCSK1 AMD1 USH1C LGALS2 IFRD2 CXCL14 CDH11 NME1 REXO2 GTF2H5 WNT5A TSPAN12 LMOD1 MOCOS OIP5 IARS2 KRT10 NUP37 CRNN PRKACB CDKN3 SPRR1A ALDH1A2
GPC3 ATXN10 PEX7 RCN2 BMI1 UBE2N TFF1 SELENOF SKIC8 GNG11 BDNF AK2 SLC10A2 SLCO1B3 ENSA AGR2 LAD1 DMAC2L S100P ENC1 SPRED2 ZNF185 TRIM29 COMMD10 HOXC6
DDX21 ITGB7 VANGL1 TGFBR3 SSBP3 ADAMDEC1 SCGB2A1 FOXF1 SEPHS1 FBLN5 ST6GALNAC5 ADAT1 NR1D2 BIRC5 CYB5A STOML2 LRP2 DES HOXB5 DLK1 RIPK4 ITGA6 LMNB1 ECI2 BHMT
CST4 MRPL42 LY6D BASP1 SLC17A3 TMEM158 MMP12 RHCG MAL VIL1 SUMO3 RAN SNRPG PEX2 BMP6 RPS4Y1 KIF20A LY86 RBX1 MREG BAG1 S100A12 TCEAL1 IL20RA DACH1
